PGAP6
Homo sapiens, CM4AI KOLF21J CRISPRi Gene Perturbation Atlas, Harmonizome

Up-regulated genes (189):
ABCA4, ABCC11, ACADL, ACSM4, ADGRD2, ADRA1B, ADRA2A, AHSA1, AKAIN1, AKAP1, AKR1C2, ANKK1, ANKRD31, ANKRD62, APOC1, AQP2, ASB17, AZGP1, BCL2L2, BHLHA9, BIRC7, C11orf86, C1orf162, CA3, CACNG3,
CARD6, CAT, CCDC87, CD1C, CEMP1, CFAP300, CGB7, CHRNB4, CIMIP2B, CLEC6A, CLEC7A, CORO1B, CPLANE2, CRH, CRHBP, CRISPLD1, CROCC2, CTAGE1, CTXND1, CXCL2, CXorf65, CYP4F3, DBH, DCST2, DDC,
DDX47, DDX53, DEF8, DEFB119, DNASE2B, DRC5, DUOX2, EDAR, EGR4, EOMES, EPGN, EPHA10, EXOC3L4, F2RL3, FAM184B, FAM81B, FBXL8, FFAR4, FGF10, FUT5, GALR1, GLYAT, GOLGA7B, GPR33, GRAPL,
GSC, GZMM, HBA1, HK3, HLX, HMX1, HOATZ, HPGD, IGSF11, IL1RN, INHBB, KLK3, KLK6, KRT222, LCN8, LEUTX, LONRF3, LRRC32, LTB, LTF, LVRN, LY96, LYVE1, MAB21L3, MASP1,
MEX3C, MFAP5, MLYCD, MON1A, MRGPRX3, NAA11, NANOS2, NDUFB4, NEUROD1, NFILZ, NHLRC1, NIM1K, NR0B1, NRSN1, NT5C1A, NT5DC4, NUTM2D, ONECUT3, OR52K1, OR5V1, OSTN, OTP, PAGE4, PATE1, PCDH8,
PCDHAC2, PDYN, PEAK1, PGAM4, PHACTR3, PIGO, PMCH, PPP1R14C, PPP6R3, PRDX1, PRR15L, PRR20G, PRXL2C, PSG9, PYGM, RAB9A, RECQL4, RETSAT, RGS13, RHOXF2B, RSPH10B2, SEC23B, SELP, SFXN4, SHCBP1,
SLC16A8, SLC35A4, SLC35D4, SLC6A18, SLURP2, SMIM11, SNN, SPATA22, SPDYE6, SPMIP1, SPMIP7, SRARP, SRD5A2, TAS1R1, TAS2R46, TBATA, TEKT2, TG, THTPA, TIGIT, TIMM8A, TMEM130, TMEM176A, TMEM86A, TRADD,
TREX2, TRIM55, TRIM74, TXLNB, ULK1, UNC13C, UROC1, USE1, VWA5B2, WT1, YIPF1, ZAR1, ZKSCAN4, ZNF679
